BRD-K69840642_HDAC6 inhibitor ISOX_SNUC4_6.0_h_10.0_um
Homo sapiens, Harmonizome dataset LINCS L1000 CMAP Signatures of Differentially Expressed Genes for Small Molecules

Set type: small molecule perturbation
Association: gene-small molecule associations by differential expression of gene following small molecule perturbation
Measurement: gene expression by L1000 assay

Increased expression (84):
1060P11.3, ALDOC, ANXA6, AOX1, AP2B1, ARHGAP29, BBLN, BNIP3L, CALCOCO2, CAMK2N1, CAP1, CHAC1, CHGA, CITED2, CLDN10, COL15A1, CYLD, DCTN3, DDX10, DEPTOR, DNAJC6, EFHD1, ELF5, FOSB, G0S2,
GADD45B, GATM, GLRX, GPC3, H1-0, HOXC6, IFT57, IGF2BP3, IGFBP5, IGKV1-5, JUN, KCTD12, LAPTM4B, LGALS2, LIMA1, MAN1A1, MLF1, NOSIP, NPTX2, NRGN, NT5E, PCK1, PCSK1N, PCSK5, PDGFRA,
PDP1, PEG10, PEG3, PLA2G15, PLAU, PRKAR2B, RAB3B, RAB5C, RGS2, RGS4, RNF167, ROGDI, RTN3, SCGB1D2, SCPEP1, SERPINE2, SGK1, SRPX, SST, ST6GALNAC5, STX1A, STXBP1, TBPL1, THBS2, TMEM158,
TNS1, TSPAN7, TUBA1A, TUBB2A, TXNIP, UBR7, UGCG, VCAN, ZSCAN18

Decreased expression (73):
NEFH, SFN, RGS1, SLC7A11, PUF60, BDH1, CA12, CTPS1, IL1R2, S100A8, CFLAR, PIR, LYZ, SLPI, TLCD3A, AQP3, EIF5A, GALNT7, EIF5, FCGBP, SLC27A2, CYCS, STAT6, CYP4B1, IFRD2,
SERPINB5, SPRY2, CXCL3, C1orf116, STXBP2, CCND2, YWHAE, PIK3C2B, KRT13, ATF5, DACH1, ALDH3A2, CCND1, TSPAN8, RPS6KA1, LGR5, TRIM29, SNRPE, TNS3, SLC39A8, CST7, SPR, TRIM2, ANXA3, SPRR1A,
PI3, IRAK1, ADORA2B, BASP1, SELENBP1, MYC, CYC1, CCNA2, FOSL1, KRT6B, GSAP, SLC35F2, GPX2, AUTS2, CDKN1B, SATB1, SINHCAF, TP53, KRT15, TM4SF1, ABLIM1, KEAP1, SLCO1B3
